Experiment: EBF1 OE MOUSE GSE2192 CREEDSID GENE 858 DOWN
Species: Mus musculus (genes given as human orthologs)
Database: ChEA3 benchmark signatures
Content: genes that go down after a single transcription factor is knocked out, knocked down or overexpressed (GEO study)

Genes (286):
RIN2, ANGPTL4, TIMP3, TSPAN9, SOX4, ATRAID, RPLP1, S100A4, PPP2R1A, TMSB4X, WBP1, EMP1, DNAJB4, PNRC2, PCOLCE, PRNP, GRINA, ATP6V0C, TMEM167A, CTDSP2, MAP1LC3B, NDFIP1, RAMP2, COX7A2L, CDK2AP2,
UGT1A10, RHOU, GSTM3, ATP6V0E1, HSD11B1, SERPINF1, POLR2F, STX5, NSA2, HK1, AOC3, SEC61B, IGFBP6, TCF7L1, TOP1, ATOX1, SIX1, GSN, SBDS, IGFBP4, PLIN2, PGLS, CTNNB1, RPL13, HCFC1R1,
ESD, MCRIP1, PTTG1IP, SMPD2, FKBP1B, RBP1, ITPK1, HSBP1, SRP14, H6PD, TPM1, HSD17B11, TSPO, PRDX1, PPP2R1B, RGS2, COL4A1, MKNK2, RHOD, RPS23, ANK1, RPL34, CTSD, GLMP, GAA,
CPT1A, CRYZ, RPL3, EPHX2, GABARAPL1, ATP6V1E1, SH3D19, KLF5, CEBPD, PDK4, CLTC, ACTB, ROGDI, GSTM1, CYBA, NFKBIA, CSTB, FKBP5, DEGS1, H2AC6, AGT, MRPL27, RPL10, COL4A2, PRDX4,
UBB, DSTN, RASL11B, H2AC16, LMO4, RPS6, OSBPL5, TPT1, DNM1, FHDC1, ATP5PO, TSPAN31, ATP6V1G1, MYL12A, AKR1A1, ID1, ANAPC16, CD24, ATP5F1E, TXNIP, CAST, TBC1D20, TBC1D1, RPLP0, SMIM14,
PDE6D, ANXA1, RPL37A, DDIT4, SHC1, RAC1, ADARB1, ELOB, TMED9, FOXF2, ANXA2, GAS1, TWIST2, CBX6, DYNC1H1, PEX11A, CD81, SPARCL1, TUBA1A, UBC, TPP1, RPS19, BDNF, GPC1, SESN1,
ECH1, HPCAL1, SVIL, GPS1, DUSP1, PNPLA2, ARPC1B, RNH1, JUND, STOM, B2M, RPS3, GLRX3, FOXO3, CHD4, GPR137B, HACD3, VCAN, ARPC3, FGFR2, LRRC8C, AOX1, MYH9, ITCH, S100A6,
ARF5, MYL12B, THBS2, RRAS, GSTP1, IER2, RNASE4, LGALS1, THY1, TSC22D1, NFIX, COL1A2, RETN, YPEL3, ACAA2, PNP, SMS, ETV4, MAN2A1, ARL6IP5, CAPN1, CITED2, RPS11, LRP1, MCFD2,
LPIN1, REXO2, RPL8, CRIPT, RAB9A, PRRX2, HSPA1B, CCND3, DAP, ZNRD2, COL1A1, H3C11, TRAPPC3, ANGPTL2, IDH1, C3, ETS2, SDC4, NISCH, TOMM34, NAXE, ERRFI1, H1-0, S100A10, MFGE8,
MTCH1, MRPL16, EBP, EGLN2, PTPRN, CD34, FYRD1, RASSF2, TNIP1, PDCD4, RPL18, PTMA, CST3, C4A, RABAC1, AHCYL1, MCL1, PRDX5, ETFB, RNF141, NR2F6, ITM2B, PTGR1, UQCC2, ANXA5,
ARHGEF25, CSRP2, BUD31, ZWINT, BRI3, WLS, LCN2, CPE, NUDT9, RPL6, LTBR, PSAP, UTF1, SAT1, RPS2, BGN, SKP1, BRK1, YWHAB, POLR2G, PCDHGA10, SCP2, PRPF6, AGTR2, ARL2BP,
ATP6V0D1, RPS7, HADH, ACAT2, TMSB10, PDGFRA, FN1, RPL19, LPAR1, LAPTM4A, RPL7A
